Monocrotaline_NCI-H1573
Homo sapiens, Harmonizome dataset Tahoe Therapeutics Tahoe 100M Perturbation Atlas

Monocrotaline perturbation in NCI-H1573 cell line (Tahoe Therapeutics)

Set type: drug perturbation
Association: gene-drug perturbation associations by differential expression of gene following drug perturbation
Measurement: gene expression by RNA-seq

Increased expression (100):
NAMPT, TXNRD1, SOD2, ANKRD10, TOP1, PGK1, ELL2, ASPH, UBC, SPAG9, PPP6R3, TBC1D22A, CAPZA2, GLS2, PTGS2, RUNX1, DSCAM, USP9X, HSPA5, ADAM17, CES1, AGO2, MYH9, PUM2, KDM6A,
NPTN, EIF4A2, UVRAG, STAT1, VOPP1, PDE4D, FHIP1A, ECT2, ROBO1, HOOK2, CAMTA1, SMURF1, HNRNPU, H1-0, NGLY1, NFE2L2, KIAA1217, KANSL1, ATP13A3, RICTOR, GSK3B, CTNNA1, DNAJC3, RBM39, NUP58,
ZC3H11A, RAD21, PPFIA1, NCKAP1, ARRDC3, KDM3A, LRP1B, UBE2D3, ZFC3H1, ZFAND6, MCTP1, ARID2, SLTM, CDC73, BTAF1, OGA, UBA6, DDX5, HELZ, MKI67, MAP7, TSC22D2, ABTB2, DTNA, HIVEP2,
AKR1C1, HNRNPA2B1, TFG, GPATCH2L, ABLIM1, UBE2O, TM9SF3, ARL5B, USP34, ITGB1, DHX15, MGAT5, MDM2, MYO5B, UBR5, PPP1R15B, ARL8B, INSIG2, TENT2, ERRFI1, HNRNPA3, TKT, PPTC7, SFPQ, SMAD3

Decreased expression (100):
- TMSB10 (thymosin beta 10)
- NDRG1 (N-myc downstream regulated 1)
- MT2A (metallothionein 2A)
- EGFR (epidermal growth factor receptor)
- FTL (ferritin light chain)
- GAPDH (glyceraldehyde-3-phosphate dehydrogenase)
- RPS3 (ribosomal protein S3)
- EGR1 (early growth response 1)
- GPRC5A (G protein-coupled receptor class C group 5 member A)
- RPS12 (ribosomal protein S12)
- RPL35A (ribosomal protein L35a)
- RPLP1 (ribosomal protein lateral stalk subunit P1)
- RPL37A (ribosomal protein L37a)
- CAV1 (caveolin 1)
- P4HB (prolyl 4-hydroxylase subunit beta)
- PTMA (prothymosin alpha)
- SEC61G (SEC61 translocon subunit gamma)
- P4HA1 (prolyl 4-hydroxylase subunit alpha 1)
- IGFBP3 (insulin like growth factor binding protein 3)
- CEACAM5 (CEA cell adhesion molecule 5)
- PKM (pyruvate kinase M1/2)
- RPS8 (ribosomal protein S8)
- CAV2 (caveolin 2)
- CD55 (CD55 molecule (Cromer blood group))
- S100A10 (S100 calcium binding protein A10)
- S100P (S100 calcium binding protein P)
- S100A6 (S100 calcium binding protein A6)
- RPL36 (ribosomal protein L36)
- HMGA1 (high mobility group AT-hook 1)
- PFN1 (profilin 1)
- RPLP2 (ribosomal protein lateral stalk subunit P2)
- POTEF (POTE ankyrin domain family member F)
- RPS19 (ribosomal protein S19)
- PHLDA1 (pleckstrin homology like domain family A member 1)
- RPS25 (ribosomal protein S25)
- RPL31 (ribosomal protein L31)
- FTH1 (ferritin heavy chain 1)
- CST3 (cystatin C)
- RPS27 (ribosomal protein S27)
- RPS17 (ribosomal protein S17)
- ZMYND8 (zinc finger MYND-type containing 8)
- RPS13 (ribosomal protein S13)
- S100A11 (S100 calcium binding protein A11)
- ATF4 (activating transcription factor 4)
- TPT1 (tumor protein, translationally-controlled 1)
- MT1X (metallothionein 1X)
- ELF3 (E74 like ETS transcription factor 3)
- THSD4 (thrombospondin type 1 domain containing 4)
- CIB1 (calcium and integrin binding 1)
- ANXA1 (annexin A1)
- AKAP9 (A-kinase anchoring protein 9)
- SERF2 (small EDRK-rich factor 2)
- RPS6 (ribosomal protein S6)
- CDK2AP2 (cyclin dependent kinase 2 associated protein 2)
- GNAS (GNAS complex locus)
- S100A9 (S100 calcium binding protein A9)
- OFD1 (OFD1 centriole and centriolar satellite protein)
- PACS1 (phosphofurin acidic cluster sorting protein 1)
- MKNK2 (MAPK interacting serine/threonine kinase 2)
- FLNB (filamin B)
- HM13 (histocompatibility minor 13)
- VEGFA (vascular endothelial growth factor A)
- CSTB (cystatin B)
- KRT18 (keratin 18)
- RPL5 (ribosomal protein L5)
- RPL30 (ribosomal protein L30)
- TPM4 (tropomyosin 4)
- ACTG1 (actin gamma 1)
- HLA-A (major histocompatibility complex, class I, A)
- ESYT2 (extended synaptotagmin 2)
- SCEL (sciellin)
- RPS27A (ribosomal protein S27a)
- SERPINB1 (serpin family B member 1)
- MSN (moesin)
- ID1 (inhibitor of DNA binding 1)
- ANKRD12 (ankyrin repeat domain 12)
- KRT7 (keratin 7)
- LOC112694756 (uncharaterized LOC112694756)
- AGAP1 (ArfGAP with GTPase domain, ankyrin repeat and PH domain 1)
- SLC25A37 (solute carrier family 25 member 37)
- EIF4G3 (eukaryotic translation initiation factor 4 gamma 3)
- RPL12 (ribosomal protein L12)
- TANC2 (tetratricopeptide repeat, ankyrin repeat and coiled-coil containing 2)
- RBCK1 (RANBP2-type and C3HC4-type zinc finger containing 1)
- GOLGA4 (golgin A4)
- FOSB (FosB proto-oncogene, AP-1 transcription factor subunit)
- IGFBP5 (insulin like growth factor binding protein 5)
- PDE8A (phosphodiesterase 8A)
- SLCO4A1 (solute carrier organic anion transporter family member 4A1)
- GSTP1 (glutathione S-transferase pi 1)
- ARF4 (ARF GTPase 4)
- GOLGB1 (golgin B1)
- SH3BGRL3 (SH3 domain binding glutamate rich protein like 3)
- RPS29 (ribosomal protein S29)
- HDGF (heparin binding growth factor)
- MGAT4C (MGAT4 family member C)
- PHLDB2 (pleckstrin homology like domain family B member 2)
- DDIT4 (DNA damage inducible transcript 4)
- NFKBIA (NFKB inhibitor alpha)
- RAPGEF2 (Rap guanine nucleotide exchange factor 2)
